# Fenofibrate_LS 180

Organism: Homo sapiens
Source: Harmonizome dataset Tahoe Therapeutics Tahoe 100M Perturbation Atlas
Set type: drug perturbation
Association: gene-drug perturbation associations by differential expression of gene following drug perturbation
Measurement: gene expression by RNA-seq

Fenofibrate perturbation in LS 180 cell line (Tahoe Therapeutics)

Increased expression (100):
- HSPA5 (heat shock protein family A (Hsp70) member 5)
- HSP90B1 (heat shock protein 90 beta family member 1)
- FAM13A (family with sequence similarity 13 member A)
- DSCAM (DS cell adhesion molecule)
- MDM2 (MDM2 proto-oncogene)
- HSP90AB1 (heat shock protein 90 alpha family class B member 1)
- EEF1A1 (eukaryotic translation elongation factor 1 alpha 1)
- DSPP (dentin sialophosphoprotein)
- ZFAND3 (zinc finger AN1-type containing 3)
- EREG (epiregulin)
- VEGFA (vascular endothelial growth factor A)
- GOLGA4 (golgin A4)
- LMO7 (LIM domain 7)
- FAT1 (FAT atypical cadherin 1)
- GFPT1 (glutamine--fructose-6-phosphate transaminase 1)
- TNFRSF10B (TNF receptor superfamily member 10b)
- KDM3A (lysine demethylase 3A)
- MED13L (mediator complex subunit 13L)
- AGAP1 (ArfGAP with GTPase domain, ankyrin repeat and PH domain 1)
- P4HA1 (prolyl 4-hydroxylase subunit alpha 1)
- SLC7A11 (solute carrier family 7 member 11)
- MBNL2 (muscleblind like splicing regulator 2)
- ESYT2 (extended synaptotagmin 2)
- OGA (O-GlcNAcase)
- SEC31A (SEC31 homolog A, COPII component)
- CCNY (cyclin Y)
- GBE1 (1,4-alpha-glucan branching enzyme 1)
- RBM39 (RNA binding motif protein 39)
- ANKRD11 (ankyrin repeat domain 11)
- CALR (calreticulin)
- CANX (calnexin)
- RAB1A (RAB1A, member RAS oncogene family)
- PPP2R2A (protein phosphatase 2 regulatory subunit Balpha)
- WAC (WW domain containing adaptor with coiled-coil)
- BTBD9 (BTB domain containing 9)
- FNDC3B (fibronectin type III domain containing 3B)
- GPRC5A (G protein-coupled receptor class C group 5 member A)
- FLNB (filamin B)
- PRELID2 (PRELI domain containing 2)
- UBC (ubiquitin C)
- GRB10 (growth factor receptor bound protein 10)
- SPTBN1 (spectrin beta, non-erythrocytic 1)
- RPL3 (ribosomal protein L3)
- HDLBP (high density lipoprotein binding protein)
- TNKS (tankyrase)
- IARS1 (isoleucyl-tRNA synthetase 1)
- PUM2 (pumilio RNA binding family member 2)
- WDR45B (WD repeat domain 45B)
- RNF145 (ring finger protein 145)
- MYO5B (myosin VB)
- FHIP1A (FHF complex subunit HOOK interacting protein 1A)
- RAB3GAP1 (RAB3 GTPase activating protein catalytic subunit 1)
- TXNIP (thioredoxin interacting protein)
- NCOR1 (nuclear receptor corepressor 1)
- CTNNA1 (catenin alpha 1)
- COPA (coat protein complex I subunit alpha)
- EPS8 (EGFR pathway substrate 8, signaling adaptor)
- AHNAK (AHNAK nucleoprotein)
- NBAS (NBAS subunit of NRZ tethering complex)
- FBXW7 (F-box and WD repeat domain containing 7)
- PICALM (phosphatidylinositol binding clathrin assembly protein)
- NPM1 (nucleophosmin 1)
- FNBP1L (formin binding protein 1 like)
- HSPA9 (heat shock protein family A (Hsp70) member 9)
- COG5 (component of oligomeric golgi complex 5)
- ZNF292 (zinc finger protein 292)
- CD46 (CD46 molecule)
- UBA6 (ubiquitin like modifier activating enzyme 6)
- MXI1 (MAX interactor 1, dimerization protein)
- RBPJ (recombination signal binding protein for immunoglobulin kappa J region)
- CSNK1A1 (casein kinase 1 alpha 1)
- KMT2C (lysine methyltransferase 2C)
- KDM6A (lysine demethylase 6A)
- PDIA4 (protein disulfide isomerase family A member 4)
- RREB1 (ras responsive element binding protein 1)
- KLF5 (KLF transcription factor 5)
- AFDN (afadin, adherens junction formation factor)
- CSDE1 (cold shock domain containing E1)
- UBR5 (ubiquitin protein ligase E3 component n-recognin 5)
- ATXN1 (ataxin 1)
- MGAT5 (alpha-1,6-mannosylglycoprotein 6-beta-N-acetylglucosaminyltransferase)
- GARS1 (glycyl-tRNA synthetase 1)
- ZC3H11A (zinc finger CCCH-type containing 11A)
- TFG (trafficking from ER to golgi regulator)
- GDF15 (growth differentiation factor 15)
- KDM4C (lysine demethylase 4C)
- SERINC5 (serine incorporator 5)
- GSK3B (glycogen synthase kinase 3 beta)
- PARD3 (par-3 family cell polarity regulator)
- SEC24D (SEC24 homolog D, COPII component)
- HELZ (helicase with zinc finger)
- PDIA6 (protein disulfide isomerase family A member 6)
- CNOT1 (CCR4-NOT transcription complex subunit 1)
- USP3 (ubiquitin specific peptidase 3)
- ITGA6 (integrin subunit alpha 6)
- ERRFI1 (ERBB receptor feedback inhibitor 1)
- EIF4A2 (eukaryotic translation initiation factor 4A2)
- KMT2E (lysine methyltransferase 2E (inactive))
- EXOC1 (exocyst complex component 1)
- MACF1 (microtubule actin crosslinking factor 1)

Decreased expression (100):
GAPDH, TMSB10, RPS6, MUC6, HSP90AA1, RPL35A, RPS19, MT2A, SLC12A2, PTMA, FTL, RPS8, RPLP1, RPL36, LOC102724023, TPT1, RPLP2, S100A6, MUC5AC, RPL23, RPL11, RPL9, RPL12, POTEF, EGR1,
RPL34, KRT19, ACTG1, GSTP1, TUBB4B, HMGA1, RPLP0, RPL32, TNS4, RPS21, LMNA, RPS23, CALM1, RPL37A, RPS14, PFN1, HMGB1, PPDPF, ALCAM, UQCRB, RPL28, PHLDA1, RPS29, S100A10, VDAC1,
MT1X, PABPC1, RPS25, RPL19, CCND1, EIF5B, RPL8, UQCRQ, RPL17-C18orf32, MT1E, RPL31, RPL36A, NALF1, RPS11, SLC25A5, RPL18, NPSR1, COX4I1, CADPS, ATP5F1B, RPL5, RPS15, TUBA1B, ZFP36L2, PRDX2,
LOC112694756, RPL35, PSMA7, CYB5R3, KLK10, COXFA4, RPS20, S100A9, RPL7A, TFF3, ISG15, SOX4, RPS5, ATF4, RPS27, MUC5B, RPS13, CEACAM5, PA2G4, RPL7, CLDN4, TBCA, VIM, RPL27, RPL30
